Genes Up-Regulated In Expression In Cerebellum Of Spinocerebellar Ataxia 7 Mice GSE9914
Homo sapiens, Enrichr library HDSigDB Human 2021

Study: GSE9914
Set type: gene signatures collected for Huntington's disease research
Resource: https://www.hdinhd.org/

Genes (17):
ANXA2, ANXA2P2, APLNR, B2M, C2CD2L, CD93, COL4A2, EMCN, ICAM2, IFITM1, IFITM2, IFITM3, RPL15, SOX7, SRGN, TIE1, VWF
